Gene list: CRCGN014_HEPG2_3H:F22
Species: Homo sapiens
Database: Harmonizome dataset Carcinogenome Chemical Perturbation Carcinogenicity Signatures
Description: clotrimazole 20.56 um perturbation at 3 h in HEPG2 (Carcinogenome)
Set type: small molecule perturbation
Association: gene-small molecule perturbation associations by differential expression of gene following small molecule perturbation
Measurement: gene expression by L1000 assay

Increased expression (110):
DDIT4, HSPA1A, NFKBIA, BAG3, EGR1, P4HTM, ZFP36, INPP4B, DNAJB1, FOS, JUN, MYC, HSPA1B, CXCL2, RRS1, KIFBP, HSPB1, UBQLN2, FOSL1, TRIB1, FOSB, FRS2, BHLHE40, RFC2, HMGCR,
IER2, STX1A, LOC128125814, CNPY3, PMM2, GADD45B, ATF3, LOC102724023, IKBKE, ICAM1, CHN1, EPHB2, CDPF1, TSC22D1, PPP1R15A, MLLT11, PLK3, DUSP6, COG4, RGS2, ELP3, CGRRF1, CCNT1, MAFF, CFLAR,
ALAS1, KDM3A, EXOSC5, EIF2B3, TCFL5, DNAJB2, NECAP1, AMDHD2, IER3, XPO4, RELB, FICD, HSPA6, FEM1C, HINFP, ZBTB18, MAP7, CYTH2, GRAMD2B, NCK1, TXNL4B, CD55, MKLN1, WFS1, USP15,
H2AC7, IL23A, EAPP, PAF1, BTG2, TRIM13, SAA2, ATG7, TREM1, TERF2IP, FER, IER5, KLF6, MCL1, EPN2, MAST2, CCDC59, TRIB3, PMAIP1, GTF2E2, JMJD6, PHLDA2, PSTPIP2, TTC12, TIPARP,
DCTN4, AKIP1, ZC3H12A, FARS2, CHMP6, IKZF5, RPAP3, CLPX, NAPG, YY1AP1

Decreased expression (111):
PCNA, IARS2, DHRS7, BLCAP, GNAS, ABCB6, PGAM4, FASTKD5, ZDHHC6, CNDP2, B4GAT1, GET1, IDH1, PARP1, VAT1, ERBB2, SLC35F2, OXA1L, SLC7A5, NT5DC2, MAT2A, ST6GALNAC2, LDHD, VDAC1, ELAC2,
SLC2A6, CRYZ, POLR1A, SCCPDH, MAN1A1, TM9SF3, PLOD3, LOC124907782, UGDH, DERA, GOLGA8A, PIP4K2B, ATP1B3, TLCD3A, CCNB2, HMG20B, IGF2R, TUBB6, LGMN, CALM2, CDC20, TUFM, MAPK13, TMEM230, ETFB,
ZNF514, SLC5A6, TSPAN3, CCDC92, PLCB3, STARD7, HMGN1, CSK, NINL, PLEKHJ1, AHCY, AZGP1, DAG1, GINS1, RNASE4, THAP11, STUB1, VPS35, RAB5IF, TXNDC9, TFDP1, CHEK1, GTF2A2, TMEM109, CDADC1,
PGM1, ITGB5, FBXL2, HMOX1, RPIA, GAA, DNAJC13, PSME2, ATRN, CDC7, TM9SF2, SLC16A4, ARHGAP19, TYRP1, SLC35A5, PDE6D, NENF, SNX11, ZDHHC24, TCEAL4, LBR, MYBL2, WDR11, PPP1CA, LOC102723713,
PLA2G3, CDC25B, KCNJ8, NLRP2B, NAGPA, CBR4, ANXA7, COX5A, AGBL5, EBNA1BP2, STARD3
